Organism: Homo sapiens
Source: BioGRID ORCS
Library: Human CRISPR Metabolic Gene Knockout Library (CRISPRn, knockout, Cas9)
Format: Pool, positive and negative selection
Genes scored: 2978
Analysis: Differential CRISPR score
Hit criterion: Score.1 (CRISPR Score (CS)) >= 2.0 OR Score.1 (CRISPR Score (CS)) <= -2.0
Study: Weiss-Sadan T (2023), PMID 36841242

Hits (85):
- ATP5F1B (ATP synthase F1 subunit beta): CRISPR Score (CS) 5.03
- PI4KA (phosphatidylinositol 4-kinase alpha): CRISPR Score (CS) 4.71
- PIK3R2 (phosphoinositide-3-kinase regulatory subunit 2): CRISPR Score (CS) 4.5
- NDUFA9 (NADH:ubiquinone oxidoreductase subunit A9): CRISPR Score (CS) 4.48
- BHMT2 (betaine--homocysteine S-methyltransferase 2): CRISPR Score (CS) 4.38
- ATP6V0C (ATPase H+ transporting V0 subunit c): CRISPR Score (CS) 4.25
- ATP5F1E (ATP synthase F1 subunit epsilon): CRISPR Score (CS) 4.07
- SUCLG1 (succinate-CoA ligase GDP/ADP-forming subunit alpha): CRISPR Score (CS) 3.88
- B4GALT3 (beta-1,4-galactosyltransferase 3): CRISPR Score (CS) 3.68
- DDT (D-dopachrome tautomerase): CRISPR Score (CS) 3.51
- SPNS1 (SPNS lysolipid transporter 1, lysophospholipid): CRISPR Score (CS) 3.31
- DOHH (deoxyhypusine hydroxylase): CRISPR Score (CS) 3.2
- UCK1 (uridine-cytidine kinase 1): CRISPR Score (CS) 3.13
- MYC (MYC proto-oncogene, bHLH transcription factor): CRISPR Score (CS) 3.11
- PGK1 (phosphoglycerate kinase 1): CRISPR Score (CS) 3.11
- ALG11 (ALG11 alpha-1,2-mannosyltransferase): CRISPR Score (CS) 3.07
- NUDT4 (nudix hydrolase 4): CRISPR Score (CS) 3.06
- CYP4F8 (cytochrome P450 family 4 subfamily F member 8): CRISPR Score (CS) 3.06
- GLRX5 (glutaredoxin 5): CRISPR Score (CS) 3.05
- ATP6V1E1 (ATPase H+ transporting V1 subunit E1): CRISPR Score (CS) 2.94
- TRPM7 (transient receptor potential cation channel subfamily M member 7): CRISPR Score (CS) 2.9
- KDM2A (lysine demethylase 2A): CRISPR Score (CS) 2.9
- B3GNT5 (UDP-GlcNAc:betaGal beta-1,3-N-acetylglucosaminyltransferase 5): CRISPR Score (CS) 2.9
- ATP2C2 (ATPase secretory pathway Ca2+ transporting 2): CRISPR Score (CS) 2.86
- DTYMK (deoxythymidylate kinase): CRISPR Score (CS) 2.85
- AHCY (adenosylhomocysteinase): CRISPR Score (CS) 2.85
- DLD (dihydrolipoamide dehydrogenase): CRISPR Score (CS) 2.83
- NDUFB7 (NADH:ubiquinone oxidoreductase subunit B7): CRISPR Score (CS) 2.81
- MVD (mevalonate diphosphate decarboxylase): CRISPR Score (CS) 2.79
- SLC39A7 (solute carrier family 39 member 7): CRISPR Score (CS) 2.71
- OXSM (3-oxoacyl-ACP synthase, mitochondrial): CRISPR Score (CS) 2.68
- MAN1C1 (mannosidase alpha class 1C member 1): CRISPR Score (CS) 2.68
- NDUFV1 (NADH:ubiquinone oxidoreductase core subunit V1): CRISPR Score (CS) 2.67
- SOD1 (superoxide dismutase 1): CRISPR Score (CS) 2.6
- ATP1A1 (ATPase Na+/K+ transporting subunit alpha 1): CRISPR Score (CS) 2.53
- CAD (carbamoyl-phosphate synthetase 2, aspartate transcarbamylase, and dihydroorotase): CRISPR Score (CS) 2.52
- PDE2A (phosphodiesterase 2A): CRISPR Score (CS) 2.45
- B3GNT2 (UDP-GlcNAc:betaGal beta-1,3-N-acetylglucosaminyltransferase 2): CRISPR Score (CS) 2.44
- CKB (creatine kinase B): CRISPR Score (CS) 2.44
- ATP6V1A (ATPase H+ transporting V1 subunit A): CRISPR Score (CS) 2.43
- ATP6V1F (ATPase H+ transporting V1 subunit F): CRISPR Score (CS) 2.36
- GPI (glucose-6-phosphate isomerase): CRISPR Score (CS) 2.36
- ABHD11 (abhydrolase domain containing 11): CRISPR Score (CS) 2.36
- CHPF2 (chondroitin polymerizing factor 2): CRISPR Score (CS) 2.33
- NOS3 (nitric oxide synthase 3): CRISPR Score (CS) 2.32
- ATP5F1A (ATP synthase F1 subunit alpha): CRISPR Score (CS) 2.32
- PGAP1 (post-GPI attachment to proteins inositol deacylase 1): CRISPR Score (CS) 2.31
- NDUFS8 (NADH:ubiquinone oxidoreductase core subunit S8): CRISPR Score (CS) 2.24
- AMDHD2 (amidohydrolase domain containing 2): CRISPR Score (CS) 2.24
- PLA2G10 (phospholipase A2 group X): CRISPR Score (CS) 2.24
- ADCY4 (adenylate cyclase 4): CRISPR Score (CS) 2.24
- AMPD1 (adenosine monophosphate deaminase 1): CRISPR Score (CS) 2.22
- CRLS1 (cardiolipin synthase 1): CRISPR Score (CS) 2.18
- GSTP1 (glutathione S-transferase pi 1): CRISPR Score (CS) 2.16
- SREBF1 (sterol regulatory element binding transcription factor 1): CRISPR Score (CS) 2.15
- ME1 (malic enzyme 1): CRISPR Score (CS) 2.14
- CPT1C (carnitine palmitoyltransferase 1C): CRISPR Score (CS) 2.12
- ATP6V1C1 (ATPase H+ transporting V1 subunit C1): CRISPR Score (CS) 2.11
- ATP2C1 (ATPase secretory pathway Ca2+ transporting 1): CRISPR Score (CS) 2.1
- POMGNT1 (protein O-linked mannose N-acetylglucosaminyltransferase 1 (beta 1,2-)): CRISPR Score (CS) 2.1
- UMPS (uridine monophosphate synthetase): CRISPR Score (CS) 2.09
- GAL3ST4 (galactose-3-O-sulfotransferase 4): CRISPR Score (CS) 2.09
- ALG8 (ALG8 alpha-1,3-glucosyltransferase): CRISPR Score (CS) 2.07
- PLA2G4B (phospholipase A2 group IVB): CRISPR Score (CS) 2.06
- PIP5K1A (phosphatidylinositol-4-phosphate 5-kinase type 1 alpha): CRISPR Score (CS) 2.05
- NUDT14 (nudix hydrolase 14): CRISPR Score (CS) 2.01
- PAICS (phosphoribosylaminoimidazole carboxylase and phosphoribosylaminoimidazolesuccinocarboxamide synthase): CRISPR Score (CS) 2.01
- ATP6V0D1 (ATPase H+ transporting V0 subunit d1): CRISPR Score (CS) 2
- ALDH18A1 (aldehyde dehydrogenase 18 family member A1): CRISPR Score (CS) -2.01
- CHIT1 (chitinase 1): CRISPR Score (CS) -2.05
- JMJD6 (jumonji domain containing 6, arginine demethylase and lysine hydroxylase): CRISPR Score (CS) -2.06
- CLCNKA (chloride voltage-gated channel Ka): CRISPR Score (CS) -2.09
- PIP4K2B (phosphatidylinositol-5-phosphate 4-kinase type 2 beta): CRISPR Score (CS) -2.28
- NDUFB3 (NADH:ubiquinone oxidoreductase subunit B3): CRISPR Score (CS) -2.35
- KEAP1 (kelch like ECH associated protein 1): CRISPR Score (CS) -2.46
- TXNRD1 (thioredoxin reductase 1): CRISPR Score (CS) -2.59
- PTEN (phosphatase and tensin homolog): CRISPR Score (CS) -2.7
- HMBS (hydroxymethylbilane synthase): CRISPR Score (CS) -2.76
- UGP2 (UDP-glucose pyrophosphorylase 2): CRISPR Score (CS) -2.78
- ATP5ME (ATP synthase membrane subunit e): CRISPR Score (CS) -2.92
- UXS1 (UDP-glucuronate decarboxylase 1): CRISPR Score (CS) -3.18
- SLC25A26 (solute carrier family 25 member 26): CRISPR Score (CS) -3.27
- IDH2 (isocitrate dehydrogenase (NADP(+)) 2): CRISPR Score (CS) -3.55
- HMGCR (3-hydroxy-3-methylglutaryl-CoA reductase): CRISPR Score (CS) -3.78
- ENPP2 (ectonucleotide pyrophosphatase/phosphodiesterase 2): CRISPR Score (CS) -4.15

Screen: Increased/decreased drug resistance in NCI-H1975, KI-696 (KI696) 1.0 µM
Authors screened a metabolism targeted library for genes that showed increased resistance (pos CRISPR score) or decreased resistance (neg CRISPR score) to the NRF2 activation drug, KI696, upon KO in a KEAP1-independent cell line
Cells: NCI-H1975 (Non-Small Cell Lung Cancer Cell Line)
Setup: Drug Exposure, 11 Doublings, KI-696 (KI696) 1.0 µM
Phenotype: response to chemicals
